# Antigen-Primed Wildtype Ddit3 Pmel GSE112823 1

Organism: Mus musculus
Source: Enrichr library RNAseq Automatic GEO Signatures Mouse
Set type: genes differentially expressed between conditions of a GEO RNA-seq study

Up-regulated or higher (249):
1700091H14Rik, 1810009A15Rik, 1810055G02Rik, Abcb9, Abcf1, Abt1, Acot7, Acsl6, Adam8, AIM1, Ankrd23, Anp32b, Apobr, Arl14ep, Armc7, Arpp19, Atp5me, Atp6v0c-ps2, Batf3, Bcl2l1, Bola2, Bysl, Cabp7, Capn2, Ccdc12,
Ccdc34, Ccl3, Ccl4, Ccne1, Ccr5, Cd2, Cdc20, Cdc37, Cdhr3, Cdv3-ps, Cfap91, Cgas, Chd7, Chsy1, Cimip2a, Cish, Ckap2l, Cndp2, Comt, Coro2a, Creld2, Csf2, Dcun1d3, Ddit3, Ddx21,
Denr, Dok2, Edaradd, Eed, Eif1ad7, Eif2s1, Eif4a-ps4, Eif5b, Entpd4, Eomes, Erdr1x, Erp29, Esf1, Etv5, Ewsr1, Ezr, F2rl2, Fam177a2, Fam20a, Fam32a, Fasl, Fbxo17, Gadd45g, Gapdh, Garin3,
Glo1-ps, Gm10146, Gm11223, Gm13288, Gm13316, Gm15093, Gm16867, Gm21596, Gm28438, Gm28439, Gm29216, Gm3362, Gm4617, Gm5884, Gm5930, Gm6104, Gm6750, Gm6969, Gm7008, Gm7367, Gm9920, Gpatch4, Gzmb, H1f3, H2-T10,
H2ac12, H2ac20, H2ac23, H2ac6, H2bc14, H2bc22, H2bc3, H2bc4, H2bc9, H4c17, H4c6, H4c8, Hbegf, Hip1, Hirip3, Hmga1b, Hopx, Id2, Ier5, Ifng, Ift54, Il2ra, Itih5, Kmt5a, Kti12,
Lad1, Lama5, Lars2, Lif, Lilrb4a, Lilrb4b, Llph, Lrp8, Lrrc17, Lrrc32, Lrrk1, Lsm3, Lta, Ly6c2, Lyar, Manf, Mapkapk2, Mapkapk3, Metrnl, Mid1, Mphosph6, Mrpl12, Mrpl20, Mrpl49, Mrps24,
Myo10, Myo19, Ndufa12, Nefh, Nek6, Nfatc2, Nhp2, Nme1, Nolc1, Nop2, Nop58, Nr4a3, Nucleolin, Nudc, Osm, Pbdc1, Pdap1, Peds1, Pes1, Pfdn2, Phc3, Pim1, Pkd1l3, Plekhg3, Pnn,
Polr3d, Ppan, Ppia, Ppil1, Pprc1, Prdm1, Prf1, Prickle3, Prickle4, Psmb6, Psmc1, Ptger4, Rbm17, Rbm8a, Rbmx2, Rcn1, Rell1, Rnf43, Rnps1-ps, Rpl10a-ps1, Rpl19, Rpl21, Rpl28-ps1, Rpl35rt, Rpl37a,
Rpl37rt, Rpl5, Rps19-ps6, Rps2-ps10, Rps26, Rps6-ps4, Rrbp1, Rrm2, Rrp15, Rrp9, Rrs1, Rsl1d1, Runx2, Sbds, Sema4a, Sema6d, Sfr1, Skint6, Slc16a6, Slx9, Smndc1, Snrpd3, Snx22, Socs2, Spout1,
Taf3, Tagap1, Tbx21, Tent5a, Tes, Timm17a, Tmed2b, Tmem38b, Tnf, Tnfrsf8, Tnfrsf9, Trav6d-3, Trp53i11, Tuba1c, Tubb6, Txnl4a, Ube2k, Ube2n-ps1, Ube2s, Vim, Wdr38, Zbtb32, Zfp830, Zyx

Down-regulated or lower (250):
6820431F20Rik, Abca7, Abcc5, Abhd18, Ablim1, Ccr9, Acss1, Actn1, Adamts10, Adgrg1, Aff3, Aldh2, Alox5, Als2cl, Ankrd23, Ankrd46, Arel1, Arhgap31, Arrdc3, Asap1, Asb18, Atg2a, Atosa, Atp8a1, Baiap3,
Bcl11b, Bcl6, Bmf, Btbd35f5, Btg1, C1qb, Cacfd1, Calcoco1, Camk2d, Casd1, Cbfa2t3, Ccng2, Cd24a, Cd28, Cd55, Cd59b, Cdkn1b, Cep85, Chd2, Chd6, Chd9, Clca3a1, Cmah, Cnbd2, Cnot6l,
Crbn, Crebrf, Csf2rb, Cxcr4, Dennd1c, Dgka, Dmxl1, Dop1b, Dtx1, Dynlt1b, Dzip1, Egr1, Elk4, Ephx1, Ets1, Fam193b, Fam241a, Flnb, Fmo1, Frat1, Fyttd1, Fzd7, Gbp2, Gbp6, Gbp9,
Glcci1, Gm10076, Gm12918, Gm13123, Gm13835, Gm15427, Gm15710, GM20388, Gm28043, Gm5472, Gm8486, Gm8935, Gm9843, Gramd1a, Gtpbp2, Gvin1, Gvin3, Gvin4, H2-T22, Hif3a, HIST1H2AP, Hjurp, Hmga1, Hook1, Hspa4l,
Ifi203, Ifi213, Igf1r, Igsf3, Ikbke, Ikzf2, Il10ra, Il6st, Inpp5k, Ipcef1, Iqgap2, Itga4, Itga6, Itgae, Itgb7, Itpr2, Jak2, Kcna2, Kdm5b, Kdm7a, Kif21b, Klf2, Lax1, Lbh, Ldlrap1,
Lipa, Lpin2, Sap25, Lrriq4, Matk, Mef2c, Mettl8, Miga1, Mpo, mt-Co1, Muc13, Mxd4, Mxi1, Myb, Ndrg1, Noct, Nrp1, Nsg2, Nudcd3, Ogt, Oprm1, Id3, Orai2, Otud1, Pacsin1,
Patj, Pde4b, Pdk1, Pecam1, Pf4, Pgam1-ps2, Phf11a, Pink1, Pitpnc1, Plekhg2, Plekhm2, Pls1, Plxnc1, Pou6f1, Ppm1h, Prdm16, Prkacb, Prkdc, Rab43, Rab6b, Retreg2, Rflnb, Rhoh, Rictor, Ripor2,
Rlf, Rnf19a, Rora, Rps14, Rps2, Rps5, Rps6, Rsph3a, Runx1, S100pbp, S1pr1, Sall2, Sbk1, Selenbp1, Selenop, Serpina3f, Setx, Slamf6, Slc12a6, Slc12a7, Slc16a5, Slc25a36, Slc28a2b, Slc35e4, Slc35g1,
Slc43a2, Slc60a1, Slc6a19, Srpk2, St8sia1, Stat1, Stk38, Syne1, Tagap, Tal1, Tbc1d4, Tcf7, Tcn2, Tcp11l2, Tdrp, Tespa1, Tet1, Tgfbr3, Tgtp2, Thbs1, Tia1, Timp2, Timp3, Tlr1, Tmie,
Tnfrsf14, Tom1, Tpt1-ps3, Trbv13-1, Trdc, Trdv5, Trib2, Trim12a, Trp53inp1, Tspan13, Tspan31, Ttc3, Txnip, Unc93b1, Usp40, Utrn, Vldlr, Wdfy1, Ypel3, Zbtb4, Zfp292, Zfp395, Zfp831, Zfp987, Zscan2

Study: GSE112823
